# BRD-K36740062_GSK-1070916_A375_24_h_10_um

Organism: Homo sapiens
Source: Harmonizome dataset LINCS L1000 CMAP Signatures of Differentially Expressed Genes for Small Molecules
Set type: small molecule perturbation
Association: gene-small molecule associations by differential expression of gene following small molecule perturbation
Measurement: gene expression by L1000 assay

Increased expression (122):
MYO6, CST1, SPTSSA, GAS1, ACBD3, PELI2, IDS, BTG1, EIF5A, MINDY1, WLS, PRAF2, CAPN3, FDXR, CEBPB, DHCR24, MAPT, VAT1, NUPR1, SYT17, CYB5A, CFD, SESN1, SERPINB5, ANXA9,
H2BC12, CYFIP2, PTGS1, GDF15, ROBO1, JARID2, RPS4Y1, CCDC92, ARHGEF2, APBB2, AHNAK2, LOC100272216, ATF4, CTSA, NPC2, GDI1, GAS6, STK26, GPX2, IDH1, HMOX1, ORAI3, SQLE, HMGCS1, SCD,
INSIG1, MRPL40, GATA3, KRT15, SLC67A1, SCNN1A, WDTC1, GREM1, DDC, WIPI1, NARS1, BZW2, SQSTM1, COL4A5, GABARAP, TXNRD1, SREBF2, YPEL5, GHR, MID1IP1, NQO1, ASS1, ATF3, CHMP1B, TFAP2A,
MSMO1, R3HDM2, FN1, CCNG2, CDKN1A, H2BC12L, ATP2A3, C14orf132, CD55, CERS6, DUSP10, NEBL, NIPSNAP1, SLC16A6, MVP, PHGDH, RGS16, PPM1H, PPL, NEAT1, H2AC6, ME2, LDLR, NR4A3, BEX4,
MAPKAPK2, LOC399491, TIPARP, NPIPB3, NRCAM, LCN2, SERPINB1, SFN, TPP1, H2BC5, SLC1A4, FADS1, VWA5A, CLCN3, BTG2, MXI1, ATP2B4, 1060P11.3, DBI, RPS27L, ZMAT3, CSNK1A1

Decreased expression (101):
- SPARC (secreted protein acidic and cysteine rich)
- FKBP11 (FKBP prolyl isomerase 11)
- CDK1 (cyclin dependent kinase 1)
- KRT7 (keratin 7)
- YKT6 (YKT6 vesicular SNARE protein)
- UNG (uracil DNA glycosylase)
- STK17A (serine/threonine kinase 17a)
- SLC5A3 (solute carrier family 5 member 3)
- HK1 (hexokinase 1)
- RBM47 (RNA binding motif protein 47)
- DBF4 (DBF4-CDC7 kinase regulatory subunit)
- HMGB2 (high mobility group box 2)
- CDC20 (cell division cycle 20)
- SRP72 (signal recognition particle 72)
- ECT2 (epithelial cell transforming 2)
- ANK3 (ankyrin 3)
- CDC42 (cell division cycle 42)
- SORBS3 (sorbin and SH3 domain containing 3)
- DKK1 (dickkopf Wnt signaling pathway inhibitor 1)
- WT1 (WT1 transcription factor)
- CDC6 (cell division cycle 6)
- POSTN (periostin)
- LTF (lactotransferrin)
- PTX3 (pentraxin 3)
- TACC3 (transforming acidic coiled-coil containing protein 3)
- RFC2 (replication factor C subunit 2)
- UBE2C (ubiquitin conjugating enzyme E2 C)
- GRWD1 (glutamate rich WD repeat containing 1)
- CENPA (centromere protein A)
- POLE2 (DNA polymerase epsilon 2, accessory subunit)
- ZNF22 (zinc finger protein 22)
- TRIP13 (thyroid hormone receptor interactor 13)
- PAICS (phosphoribosylaminoimidazole carboxylase and phosphoribosylaminoimidazolesuccinocarboxamide synthase)
- SNRPB (small nuclear ribonucleoprotein polypeptides B and B1)
- STMN1 (stathmin 1)
- SMC4 (structural maintenance of chromosomes 4)
- NELL2 (neural EGFL like 2)
- AKAP7 (A-kinase anchoring protein 7)
- PBK (PDZ binding kinase)
- GINS1 (GINS complex subunit 1)
- CD36 (CD36 molecule (CD36 blood group))
- IL13RA2 (interleukin 13 receptor subunit alpha 2)
- NEFL (neurofilament light chain)
- RACGAP1 (Rac GTPase activating protein 1)
- GRB14 (growth factor receptor bound protein 14)
- EREG (epiregulin)
- MAD2L1 (mitotic arrest deficient 2 like 1)
- KIF23 (kinesin family member 23)
- CLPX (caseinolytic mitochondrial matrix peptidase chaperone subunit X)
- CENPN (centromere protein N)
- PSD3 (pleckstrin and Sec7 domain containing 3)
- COL4A2 (collagen type IV alpha 2 chain)
- EBNA1BP2 (EBNA1 binding protein 2)
- CKS1B (CDC28 protein kinase regulatory subunit 1B)
- RPS11 (ribosomal protein S11)
- EIF1AX (eukaryotic translation initiation factor 1A X-linked)
- CCNA2 (cyclin A2)
- SUV39H1 (SUV39H1 histone lysine methyltransferase)
- PRMT1 (protein arginine methyltransferase 1)
- TMPO (thymopoietin)
- APLP2 (amyloid beta precursor like protein 2)
- LEPR (leptin receptor)
- CDC25A (cell division cycle 25A)
- CA2 (carbonic anhydrase 2)
- MCM4 (minichromosome maintenance complex component 4)
- COL3A1 (collagen type III alpha 1 chain)
- BUB1 (BUB1 mitotic checkpoint serine/threonine kinase)
- CHEK1 (checkpoint kinase 1)
- DLGAP5 (DLG associated protein 5)
- PON3 (paraoxonase 3)
- FAM3C (FAM3 metabolism regulating signaling molecule C)
- TNFSF10 (TNF superfamily member 10)
- SNRPA1 (small nuclear ribonucleoprotein polypeptide A')
- SRSF1 (serine and arginine rich splicing factor 1)
- PLK1 (polo like kinase 1)
- CYTL1 (cytokine like 1)
- RGS4 (regulator of G protein signaling 4)
- GINS2 (GINS complex subunit 2)
- GPR171 (G protein-coupled receptor 171)
- IGL (immunoglobulin lambda locus)
- KPNA2 (karyopherin subunit alpha 2)
- IL1R2 (interleukin 1 receptor type 2)
- KCTD12 (potassium channel tetramerization domain containing 12)
- PRKCH (protein kinase C eta)
- HPRT1 (hypoxanthine phosphoribosyltransferase 1)
- MTERF3 (mitochondrial transcription termination factor 3)
- SDC2 (syndecan 2)
- TOP2A (DNA topoisomerase II alpha)
- KIF18B (kinesin family member 18B)
- CHEK2 (checkpoint kinase 2)
- NOL11 (nucleolar protein 11)
- COL4A1 (collagen type IV alpha 1 chain)
- CSGALNACT1 (chondroitin sulfate N-acetylgalactosaminyltransferase 1)
- H4C3 (H4 clustered histone 3)
- DCK (deoxycytidine kinase)
- IGHM (immunoglobulin heavy constant mu)
- CCNB1 (cyclin B1)
- KIF20A (kinesin family member 20A)
- BIRC5 (baculoviral IAP repeat containing 5)
- MCM10 (minichromosome maintenance 10 replication initiation factor)
- RFC3 (replication factor C subunit 3)
